# CRCGN015_MCF10A.WT.HP_24H:B12

Organism: Homo sapiens
Source: Harmonizome dataset Carcinogenome Chemical Perturbation Carcinogenicity Signatures
Set type: small molecule perturbation
Association: gene-small molecule perturbation associations by differential expression of gene following small molecule perturbation
Measurement: gene expression by L1000 assay

sulfuric acid compound with 2-methyl-1,4-benzenediamine (1:1) 11.15 um perturbation at 24 h in MCF10A.WT.HP (Carcinogenome)

Increased expression (10):
CXCL2, RPL39L, USP7, TIPARP, CGRRF1, FZD7, CXCL3, TXNRD1, TPD52L2, GNA15

Decreased expression (8):
- KIF20A (kinesin family member 20A)
- PCCB (propionyl-CoA carboxylase subunit beta)
- CCNB1 (cyclin B1)
- CHMP4B (charged multivesicular body protein 4B)
- NUSAP1 (nucleolar and spindle associated protein 1)
- VPS28 (VPS28 subunit of ESCRT-I)
- TRAP1 (TNF receptor associated protein 1)
- RACGAP1 (Rac GTPase activating protein 1)
